# Tcf7-Deficient Sufficient Trm Influenza GSE135309 1

Organism: Mus musculus
Source: Enrichr library RNAseq Automatic GEO Signatures Mouse
Set type: genes differentially expressed between conditions of a GEO RNA-seq study

Up-regulated or higher (250):
Ptpn18, S100a4, Chil5, Gm7536, Rps15a, Padi2, Slc15a2, Hmgn2, Nkg7, Stk32c, Ccl3, Xcr1, Trgc2, Pycard, Ltk, Sh3bgrl3, Atp5f1e, Cks2, Nedd4, Rpl34, Casp3, Nxpe4, Cxcr6, Sympk, Arl6ip1,
RP23-179K7.3, GM11518, Trgv1, Hint1, Ptprcap, Slc28a2b, Wdr95, Plac8, Gm10288, Rpl39-ps1, Gm9794, Ndufa6, Rps27, Bcl2a1d, Capn11, Gm15427, Pfdn5, Gm8146, Tmem176b, Lamc1, Gm15603, Sema7a, Nxpe2, Eno1, Cd79b,
Mrpl30, Supt4a, Bcl2a1b, Gm9522, Rps13-ps2, Ccr2, Gtf3a, Rpl36, Habp4, Mib2, ADSS, Ly6c2, Gm12918, Dse, Hexa, Apol9b, Mvb12a, Cish, Prrt1, Rps19, Mrps5, Rab4a, Rpsa-ps10, Gm8935, Ppp1r16b,
Trim12a, Cd7, Sppl2a, Tspo, Xaf1, Sh3bp5, Ifi47, Casp7, Nme2, Rps15, Lime1, Gm5575, Trdv5, Klk8, Pink1, Gm7334, Gm8818, Gvin3, Rorc, Csf1, Ttbk2, Lax1, Sfn, Ms4a4b, Rpl36al,
Serpina3g, Tmem127, Gvin-ps4, Ttyh2, Pgk1-rs7, Fau, Gm6560, Rpl27-ps3, Nt5e, Gm6733, Psmb10, Runx2, Itpripl1, N4bp1, Xcl1, Rps7-ps3, Mxi1, Itpripl2, Rps14, Bst2, Ndufa7, Islr, Rpl26, Lair1, Rnf43,
3830403N18Rik, Dapk2, Slfn2, Ly6a, Trgc1, Trgv2, Maf, Rnf13, Cd52, A930035D04Rik, Tmem51, Garin3, Gm42674, Pik3ap1, Rpl13a, Isg15, Rps11, Fundc2, Rps21, Klrd1, Rpl21, Gm11231, Cst7, Rpl31-ps8, Itgam,
Sord, Rpl41, Tgif2-ps2, Trim30a, Eci3, Gm10275, Znf41-ps, Rcbtb2, Trgc4, Rtp4, Frmd4b, Jaml, Rgs10, Rpl9, Zfp984, Chn2, Rps12l1, Il17re, Mplkipl1, Uba52, Rps13, Rpl32, Trgc3, Nrp1, Cant1,
Gm13328, Cnr2, Trgv4, Rps27rt, Hdgfl3, Nxpe1-ps, Gabarapl2, Rps18, Uqcr11, Pgap2, Rpl39, Ly6c1, Ncf1, Haus2, Rab35, Eif3i, Arl5c, Ifi208, Wdfy1, Gvin1, Lrrc42, Tpd52l2, Hcst, S100a6, Ifitm10,
Rplp1, Tcf7, 1700025G04Rik, Trim34a, Ifitm3, Il12rb2, Fasl, Skp1, Il23r, Rpl19, Isg20, Scart2, Calhm6, Tmem176a, Cox8a, Psme1, Rps3, Rpl17, Ccrl2, Cep85, Rps10, Crip1, Tmem87a, Trim12c, Timp2,
Gm15446, Agtrap, Rpl22l1, Prmt2ip, Trim5, Cd55, Trdc, Gm8741, Gm15459, H2ac12, Ccl4, Dnmt3b, Ly6a2, Gpi-ps, Ppp1r9b, Gm10221, Paqr7, Pigt, Rpl24, Cdk5rap1, Pofut2, Trim30d, Rps23-ps1, S100a10, Ada

Down-regulated or lower (250):
Larp1, Galnt1, Slc35g1, Rbpj, Sla2, Ptpn13, Dennd2d, Il6st, Gm5855, Isoc2b, Atp13a3, Got1, 9430038I01Rik, Rnf145, Elovl6, Zfp287, Prss16, Acp3, Plcl1, Cd200, Gpr141, Kcnn4, Atp13a2, Kifc2, Dnah8,
Gm44245, Rps15a-ps8, Pik3ca, Rai1, Smox, Cad, Helq, Tnfsf11, Gvin-ps3, Fbxo10, Fv1, Rgs14, Gvin-ps5, Pilrb1, Ier3, Bmf, Ccr7, Bcl2l11, Socs5, Cfap74, Zxdb, Atp11b, Ppm1n, Myo5a, Oga,
Gls, Spred1, Vwa5a, Marcks, Pcdhgc3, Sppl3, Atad2, Slc28a2, Dyrk1a, E2f2, Inppl1, Osbp, Akt1, Tmbim1, Cers6, Erc1, Celsr1, Rufy2, Usp33, Arhgef16, Cd244a, Hdac4, Gm15195, Gm6594, Znrf3,
Ybx3, Gpr25, Gm10182, Ibtk, Pum1, Msc, Kmt5a, Napg, Inpp4b, Agap1, Exoc3l, Trps1, Gm8022, Gm5510, Mfsd6, Lrrc8b, Afp, Sptbn1, Cables1, Ivd, Zdhhc18, Eif3j1, Usp47, Cul3, Rcc2,
RP23-385G14.1, Znrf2, 2900026A02Rik, Pou6f1, Crbn, Pank4, Vps18, Mrtfb, Hif1a, Gpatch2, Edem1, Eno1b, Adrb2, Arhgef12, Mad2l2, Rab21, Lmna, Trim68, Myo1c, Mgst2, Tnfrsf14, Pacs2, Gm4742, Scd2, Notch2,
Bicdl1, Tent4b, Mier2, Acot11, Rpl39l, Fbxo33, Ryk, Egln1, Hivep2, Plin2, Gm4735, Fancf, Rab3gap2, Gvin5, Fmnl3, Bhlhe41, Pde4d, Tanc1, Tm9sf4, Ranbp9, Dennd4c, Armc9, Smad4, Gm7125, Pam,
Alpl, Crebbp, Sipa1l1, Polg, Zfp281, Sell, Cdk5rap2, Gm7407, Foxk2, Cdk19, Rev3l, Fancm, Adgrg5, Fndc3b, Lrrc49, Slc26a11, Prr14l, Txk, Ppp2cb, Ptprs, Nsg2, Sipa1l2, Sgms1, Lif, Inpp5f,
Cnnm3, Ppic, Strc, Cpm, Bach2, Plxnc1, Ier5l, Slc44a1, Pds5a, Cebpb, Gramd4, Gna13, Ipo4, Gm10476, Mxra8, Hdac1-ps, Trim34b, Zfp36l1, Gm13231, Rgs11, Gk, Phkg1, Kif1b, Ece1, Il6ra,
Mboat1, Abcb1a, Vmn2r96, Plxnb2, Lat2, Septin11, Adgrb2, Slk, Hyls1, Mbd2, Zfp367, Abhd17c, Gch1, Tle4, Itga4, Zeb2, Kif13a, Taf4b, CYHR1, Plekhm2, Ppp1r14b, Eps8l1, Gm11281, Kcnj2, Sytl1,
Eif4enif1, Sos2, Plxna1, Pcdhga8, Pik3c2a, Xlr3b, Utrn, Mta1, Camsap2, Lrba, Pmel, Hspa8, Heca, Rbm44, Gna12, Socs3, Eid2, Actr5, Otud4, Dapl1, Bend4, Zmiz2, Tfrc, Pan3, Piezo1

Study: GSE135309
